# Rimonabant_NCI-H23

Organism: Homo sapiens
Source: Harmonizome dataset Tahoe Therapeutics Tahoe 100M Perturbation Atlas
Set type: drug perturbation
Association: gene-drug perturbation associations by differential expression of gene following drug perturbation
Measurement: gene expression by RNA-seq

Rimonabant perturbation in NCI-H23 cell line (Tahoe Therapeutics)

Increased expression (100):
- MCL1 (MCL1 apoptosis regulator, BCL2 family member)
- HERC4 (HECT and RLD domain containing E3 ubiquitin protein ligase 4)
- HNRNPA2B1 (heterogeneous nuclear ribonucleoprotein A2/B1)
- SEMA3C (semaphorin 3C)
- THSD4 (thrombospondin type 1 domain containing 4)
- PDE4D (phosphodiesterase 4D)
- HSP90AB1 (heat shock protein 90 alpha family class B member 1)
- ATP1B3 (ATPase Na+/K+ transporting subunit beta 3)
- DOCK5 (dedicator of cytokinesis 5)
- TXNRD1 (thioredoxin reductase 1)
- GRAMD1B (GRAM domain containing 1B)
- ATXN1 (ataxin 1)
- INTS6 (integrator complex subunit 6)
- PDLIM5 (PDZ and LIM domain 5)
- TM4SF1 (transmembrane 4 L six family member 1)
- HOMER1 (homer scaffold protein 1)
- YBX3 (Y-box binding protein 3)
- HIVEP2 (HIVEP zinc finger 2)
- ZSWIM6 (zinc finger SWIM-type containing 6)
- MYH9 (myosin heavy chain 9)
- MDGA2 (MAM domain containing glycosylphosphatidylinositol anchor 2)
- EGR1 (early growth response 1)
- FLNA (filamin A)
- ITPR2 (inositol 1,4,5-trisphosphate receptor type 2)
- RPL3 (ribosomal protein L3)
- POTEF (POTE ankyrin domain family member F)
- AEBP2 (AE binding protein 2)
- SFPQ (splicing factor proline and glutamine rich)
- WWTR1 (WW domain containing transcription regulator 1)
- ACTG1 (actin gamma 1)
- BRD2 (bromodomain containing 2)
- ITGA2 (integrin subunit alpha 2)
- PRELID2 (PRELI domain containing 2)
- WWOX (WW domain containing oxidoreductase)
- SNAP25 (synaptosome associated protein 25)
- KPNA4 (karyopherin subunit alpha 4)
- TMSB10 (thymosin beta 10)
- ELL2 (elongation factor for RNA polymerase II 2)
- GBE1 (1,4-alpha-glucan branching enzyme 1)
- ATP2B1 (ATPase plasma membrane Ca2+ transporting 1)
- ATP11A (ATPase phospholipid transporting 11A)
- UBR4 (ubiquitin protein ligase E3 component n-recognin 4)
- CAPRIN2 (caprin family member 2)
- ITGB1 (integrin subunit beta 1)
- IFI6 (interferon alpha inducible protein 6)
- WNT2B (Wnt family member 2B)
- TPI1 (triosephosphate isomerase 1)
- NHS (NHS actin remodeling regulator)
- YAP1 (Yes1 associated transcriptional regulator)
- PDE10A (phosphodiesterase 10A)
- PLEC (plectin)
- NR4A2 (nuclear receptor subfamily 4 group A member 2)
- TRIM59 (tripartite motif containing 59)
- HMOX1 (heme oxygenase 1)
- EIF4A1 (eukaryotic translation initiation factor 4A1)
- SLC38A2 (solute carrier family 38 member 2)
- DDX5 (DEAD-box helicase 5)
- HSPA8 (heat shock protein family A (Hsp70) member 8)
- HUWE1 (HECT, UBA and WWE domain containing E3 ubiquitin protein ligase 1)
- TRIP12 (thyroid hormone receptor interactor 12)
- PTPN12 (protein tyrosine phosphatase non-receptor type 12)
- NABP1 (nucleic acid binding protein 1)
- SRSF3 (serine and arginine rich splicing factor 3)
- EEF1A1 (eukaryotic translation elongation factor 1 alpha 1)
- SVIL (supervillin)
- ADAR (adenosine deaminase RNA specific)
- PMEPA1 (prostate transmembrane protein, androgen induced 1)
- RAD51B (RAD51 paralog B)
- DSCAM (DS cell adhesion molecule)
- NFAT5 (nuclear factor of activated T cells 5)
- RNF145 (ring finger protein 145)
- FNDC3A (fibronectin type III domain containing 3A)
- HELZ2 (helicase with zinc finger 2)
- WNT9A (Wnt family member 9A)
- FMNL2 (formin like 2)
- MEF2D (myocyte enhancer factor 2D)
- PFN1 (profilin 1)
- CNOT1 (CCR4-NOT transcription complex subunit 1)
- RRM2 (ribonucleotide reductase regulatory subunit M2)
- KDM6B (lysine demethylase 6B)
- NEDD4L (NEDD4 like E3 ubiquitin protein ligase)
- SHC1 (SHC adaptor protein 1)
- PPP6R3 (protein phosphatase 6 regulatory subunit 3)
- RCC1 (regulator of chromosome condensation 1)
- CCDC200 (coiled-coil domain containing 200)
- IMMP2L (inner mitochondrial membrane peptidase subunit 2)
- EIF4G2 (eukaryotic translation initiation factor 4 gamma 2)
- DCLK1 (doublecortin like kinase 1)
- ACTN1 (actinin alpha 1)
- VCL (vinculin)
- WNK1 (WNK lysine deficient protein kinase 1)
- CAPZB (capping actin protein of muscle Z-line subunit beta)
- CDK17 (cyclin dependent kinase 17)
- ALG13 (ALG13 UDP-N-acetylglucosaminyltransferase subunit)
- PRRC2A (proline rich coiled-coil 2A)
- RASAL2 (RAS protein activator like 2)
- REL (REL proto-oncogene, NF-kB subunit)
- GSK3B (glycogen synthase kinase 3 beta)
- IGF2 (insulin like growth factor 2)
- RIMS2 (regulating synaptic membrane exocytosis 2)

Decreased expression (100):
- HSP90B1 (heat shock protein 90 beta family member 1)
- HSPA5 (heat shock protein family A (Hsp70) member 5)
- VIM (vimentin)
- PTMA (prothymosin alpha)
- NAP1L1 (nucleosome assembly protein 1 like 1)
- KDM3A (lysine demethylase 3A)
- GOLGA4 (golgin A4)
- ERO1A (endoplasmic reticulum oxidoreductase 1 alpha)
- CAPZA1 (capping actin protein of muscle Z-line subunit alpha 1)
- ERRFI1 (ERBB receptor feedback inhibitor 1)
- GFPT1 (glutamine--fructose-6-phosphate transaminase 1)
- RPL35A (ribosomal protein L35a)
- PGK1 (phosphoglycerate kinase 1)
- SCD (stearoyl-CoA desaturase)
- CANX (calnexin)
- CALU (calumenin)
- PABPC1 (poly(A) binding protein cytoplasmic 1)
- ARPC2 (actin related protein 2/3 complex subunit 2)
- ASH1L (ASH1 like histone lysine methyltransferase)
- TAS2R14 (taste 2 receptor member 14)
- SLC2A3 (solute carrier family 2 member 3)
- CLDN1 (claudin 1)
- TLK1 (tousled like kinase 1)
- RPLP0 (ribosomal protein lateral stalk subunit P0)
- RPLP1 (ribosomal protein lateral stalk subunit P1)
- KDM2A (lysine demethylase 2A)
- RPL26 (ribosomal protein L26)
- BBX (BBX high mobility group box domain containing)
- LMAN1 (lectin, mannose binding 1)
- RPS27A (ribosomal protein S27a)
- CAVIN1 (caveolae associated protein 1)
- VDAC1 (voltage dependent anion channel 1)
- RPS8 (ribosomal protein S8)
- ZMYND8 (zinc finger MYND-type containing 8)
- PDIA3 (protein disulfide isomerase family A member 3)
- MYL12A (myosin light chain 12A)
- YWHAE (tyrosine 3-monooxygenase/tryptophan 5-monooxygenase activation protein epsilon)
- KPNB1 (karyopherin subunit beta 1)
- P4HA1 (prolyl 4-hydroxylase subunit alpha 1)
- GNAI3 (G protein subunit alpha i3)
- CCT4 (chaperonin containing TCP1 subunit 4)
- MATR3 (matrin 3)
- RLF (RLF zinc finger)
- SCMH1 (Scm polycomb group protein homolog 1)
- EIF1 (eukaryotic translation initiation factor 1)
- ZFR (zinc finger RNA binding protein)
- WSB1 (WD repeat and SOCS box containing 1)
- PHIP (PHIP subunit of CUL4-Ring ligase complex)
- PRKRIP1 (PRKR interacting protein 1)
- GCC2 (GRIP and coiled-coil domain containing 2)
- TMEM165 (transmembrane protein 165)
- EGFR (epidermal growth factor receptor)
- RAD21 (RAD21 cohesin complex component)
- TFDP2 (transcription factor Dp-2)
- SRP72 (signal recognition particle 72)
- EIF3A (eukaryotic translation initiation factor 3 subunit A)
- ACTR2 (actin related protein 2)
- HM13 (histocompatibility minor 13)
- RPL4 (ribosomal protein L4)
- MTHFD1L (methylenetetrahydrofolate dehydrogenase (NADP+ dependent) 1 like)
- ANKRD12 (ankyrin repeat domain 12)
- SLC25A36 (solute carrier family 25 member 36)
- GLG1 (golgi glycoprotein 1)
- OGA (O-GlcNAcase)
- AP3B1 (adaptor related protein complex 3 subunit beta 1)
- PPP2R5E (protein phosphatase 2 regulatory subunit B'epsilon)
- RPL38 (ribosomal protein L38)
- ARF4 (ARF GTPase 4)
- ANKIB1 (ankyrin repeat and IBR domain containing 1)
- RAB1A (RAB1A, member RAS oncogene family)
- ARID2 (AT-rich interaction domain 2)
- BZW1 (basic leucine zipper and W2 domains 1)
- RPL39 (ribosomal protein L39)
- PPIG (peptidylprolyl isomerase G)
- RAB2A (RAB2A, member RAS oncogene family)
- RTN4 (reticulon 4)
- LRRFIP1 (LRR binding FLII interacting protein 1)
- XPO1 (exportin 1)
- ARFGEF2 (ARF guanine nucleotide exchange factor 2)
- SMARCC1 (SWI/SNF related BAF chromatin remodeling complex subunit C1)
- RPS6 (ribosomal protein S6)
- RABGEF1 (RAB guanine nucleotide exchange factor 1)
- FNDC3B (fibronectin type III domain containing 3B)
- RPL34 (ribosomal protein L34)
- MARCHF6 (membrane associated ring-CH-type finger 6)
- DEK (DEK proto-oncogene)
- MLLT10 (MLLT10 histone lysine methyltransferase DOT1L cofactor)
- RPL30 (ribosomal protein L30)
- DARS1 (aspartyl-tRNA synthetase 1)
- WDR45B (WD repeat domain 45B)
- FAF1 (Fas associated factor 1)
- NCOR1 (nuclear receptor corepressor 1)
- GOLT1B (golgi transport 1B)
- FTL (ferritin light chain)
- ETS1 (ETS proto-oncogene 1, transcription factor)
- S100A6 (S100 calcium binding protein A6)
- KMT2C (lysine methyltransferase 2C)
- ZNF292 (zinc finger protein 292)
- MYO6 (myosin VI)
- RPS24 (ribosomal protein S24)
